# CRCGN015_HEPG2_48H:N21

Organism: Homo sapiens
Source: Harmonizome dataset Carcinogenome Chemical Perturbation Carcinogenicity Signatures
Set type: small molecule perturbation
Association: gene-small molecule perturbation associations by differential expression of gene following small molecule perturbation
Measurement: gene expression by L1000 assay

DMSO perturbation at 48 h in HEPG2 (Carcinogenome)

Increased expression (5):
FPGS, NOL3, NUCB2, FSD1, RNPS1

Decreased expression (2):
- S100P (S100 calcium binding protein P)
- PNOC (prepronociceptin)
